Gene list: PIM2
Species: Homo sapiens
Database: Harmonizome dataset CM4AI KOLF21J CRISPRi Gene Perturbation Atlas
Description: Pim-2 proto-oncogene, serine/threonine kinase. This gene encodes a protooncogene that acts as a serine/threonine protein kinase. Studies determined the encoded protein functions to prevent apoptosis and to promote cell survival.[provided by RefSeq, Nov 2009] (NCBI Entrez Gene Database, 11040)
Set type: gene perturbation
Association: gene-gene perturbation associations by differential expression of gene A following perturbation of gene B
Measurement: gene expression by RNA-seq

Increased expression (275):
RRH AMIGO1 NECTIN4 DMTF1 ST8SIA4 CATSPER3 CCDC17 MYH2 SCIN GPR52 EPHA10 KLF4 ADGRG1 RRAD THBD RAB27B CLDN3 GHDC SHE PPP1R36 DUSP26 H2AC4 SPNS2 CYP3A43 SYCP1
ETV2 SLC5A2 PROKR1 PRICKLE4 CYP2A13 RIMBP2 KLHL34 SPINK7 MYBPHL SIX6 TRIM33 FAM187B CD14 FAM180A CHADL TP73 USP26 MS4A4E TEX13B MAGEA4 C11orf86 CA1 REN THRSP CXCL1
SFTPB C9orf152 ZFP57 GPR183 WNT8A MISP MUC20 TGFB3 KCNMB1 GYPB MGAM2 CNTNAP4 DEGS2 OR2AJ1 AADACL3 LRRC53 FAM156A OLIG2 LRG1 NFAM1 RSPO3 ADH1A NCCRP1 TAS2R5 COXFA4L2
PLAAT4 H4C1 KYAT1 SEPTIN14 SPATS2 C3AR1 ROPN1B CNNM1 TRPC7 HEY1 POM121L2 FMOD ANKRD40CL TAFA5 SAXO5 DRC5 PNMA6F SPEGNB LOC122526780 H3C14 IHO1 MEIOSIN H2BW2 FLACC1 CPLANE2
DNAAF8 SLC2A2 CYP2C8 NHLRC4 ILK SIM2 MAG AGT LOC124900192 TLE6 ELAVL4 MICAL3 MICAL2 NDUFS4 USH1G PDE1B PRR18 WNT16 XKR3 IMPG2 MROH5 FAM107A CNTN5 LRRC73 ARMC12
OR2D2 SPAG4 MS4A13 FAM186A P2RY2 CARD9 CPSF4L NOX3 CYP1A2 LCN1 HPX SLC6A13 CPA4 CDH15 CD244 ALDH3B1 HESX1 EVPLL CRYBB3 PRSS3 SYNE3 PRRX1 GPER1 MC5R CELA2B
SUFU CPO NGB MORC1 PCDHGB1 CCDC152 GFI1B IGFBP7 ZNF140 P2RX6 GSC2 RBBP8NL C1orf105 ABLIM3 POU4F1 GPR149 ARHGAP40 CDADC1 LMX1B NPY2R TTC22 EVI2A LOXHD1 MOG DND1
PCDHA11 ZNF841 SPATA9 ZC3H11D ITGB2 RIPPLY2 EPHA3 ANKRD53 SCNN1B VAV1 SVOPL CTSO CCDC175 CARD6 MMP23B LHX1 DGKK CAMK1G RNASEL RDH16 AREG NEUROD1 TMEM215 MMP12 ANGPTL7
SPDYE2B EPHB3 FAM9B LIMD2 DIO3 DIO1 ZFAND5 ETV6 FAM110D MYL5 SPON2 SLC22A7 GAD2 GRIFIN GREM2 TEX36 BCAS1 RNF148 NNMT MAGEA12 CLCNKA TMC3 NELL1 CYP2C19 SDSL
PXT1 KCNH3 OR10G3 NUTM2D ZFAND1 SPP1 ABLIM2 PGAP2 STAM KRR1 NFKBIZ CALY SRSF11 GOLGA6L7 NHLRC3 LUZP1 ESRRB GCA MYH14 LDAF1 SF1 MVD ABRAXAS2 KCNMB2 MAP3K11
ZNF184 TRMO ZNF677 CLDN11 POLR2H TAF5L CDRT4 HGS NOL8 BYSL VWA5B1 RDX DRG1 CLDND2 PPP2R2B RRS1 PPP1R7 RAN TRA2B SH3PXD2B TST STAMBPL1 CCT6A CCDC107 CFAP20DC

Decreased expression (167):
BICC1, SWSAP1, SLC22A17, UAP1L1, BMP2K, PLXND1, DEK, KIFC3, CCSER2, CACNA2D4, DCST2, CD38, R3HDM2, RNF32, FAM3B, A1CF, EYA2, IL17B, APCDD1L, METTL24, F13A1, IRF7, IDO1, CHODL, TNFRSF1B,
CGN, ZNF485, HIGD1C, RGPD8, MAPRE1, LONRF2, BBOF1, CPB2, SPAM1, ZEB2, SLC5A11, DLAT, MYO1D, TMC2, SUCLA2, SNAI2, SMCO2, MAST3, TRIB1, HACD2, TMPRSS11D, ELF4, CD96, LUZP2, SULT1A3,
AP1S2, UPK1A, MYORG, CFAP44, RHBDL1, FKBP9, HSPA2, CMIP, TMEM40, GART, RAB38, EPOP, SUPT4H1, ADAM10, PCSK2, ZC3H11C, LGALS14, H4C6, SPACDR, WFIKKN1, HLA-DOB, DMRTA1, CCDC102A, ZNF138, PRKG2,
ARHGEF38, C1QTNF2, TUBB2A, HID1, RSAD2, GHRHR, KANK3, HDAC6, DOLK, PDXDC1, PABPC1L2B, CXCR2, UHRF1, ANKRD31, SATL1, H2AC13, SHISA4, TRIM47, SWAP70, PEX5, ZNFX1, BRWD3, UGP2, TDRP, RMDN2,
FABP6, KLHL26, MORN3, CHST9, NAV1, AKAP13, GMDS, APPBP2, RSL24D1, ALDH1A3, KTI12, KCNH6, COA8, SMC1B, DPYSL4, AKAP11, FJX1, VAV3, HAUS1, HEY2, NDUFAF7, TIMM29, NPAT, HMCES, SNRNP25,
CES2, C8orf82, TRIM24, SLC4A8, CBL, UBE2G1, MRPS11, FASTKD5, GBE1, ERBB4, MMP14, BTN3A2, DUSP3, USP15, KIF21A, RPS27L, TMEM190, BHMT, CRYGS, DNAH6, NXPH4, RERG, SLC22A6, ABHD17C, ILDR2,
MSR1, CACNB1, H4C13, ATG9B, LRRC17, TUBGCP6, GPR34, RHBDF1, TSGA10IP, RANBP3, IGLON5, MAP3K14, PSMA2, PTPRA, DNMT1, SSNA1, TMEM250
